Silenced gene: WBP4
Species: Homo sapiens
Database: CM4AI KOLF21J CRISPRi Gene Perturbation Atlas, Harmonizome

Up-regulated genes (316):
RIMBP2, TEX19, MUC19, TMEM236, IFNE, USP9X, LYG2, POLR2H, CHRND, SPNS2, PVRIG, KLHDC1, ADGB, FHIP2B, SMCO2, RAVER2, FAM194C, P2RY2, AKAP6, ADAM7, ATOH7, P4HA2, HUS1B, CYSRT1, OR2A12,
SIGIRR, USP39, PROKR1, GNAT2, PTGES3L, EOLA1, CCDC122, UQCRH, GDNF, ZNF12, AJM1, B4GALNT1, MEOX2, ITIH4, PRAP1, DGUOK, AXL, CD38, EIF4G1, EPX, B3GALT4, OR2A14, HNF1B, ZNF705D, ANKRD63,
C3orf80, SIPA1L3, C3, NANOS2, COMMD10, FAM187B, RASGRP4, FCER1G, S1PR5, VCX3A, KLF11, TEX14, GABBR1, UCMA, MDH2, HELZ, SPEF1, ZDHHC7, PPEF2, GNA15, SFRP5, KLF15, ZC3H6, PRPH, TTLL8,
IMPG2, PTK6, CACNG5, SDR42E2, TBX6, RSPH6A, HLF, C11orf86, SLC26A7, REV1, KRABD2, KCNH3, TCEANC, TAFA1, PTPRH, CYP3A5, B3GNT3, GTF2A1L, ZNF222, CFH, SPAG8, EFCC1, ZBTB16, SEZ6L, GAGE10,
CATSPERQ, FMOD, ACTR3C, MMP3, CDC14A, ALG1L2, TBX15, CCDC195, MPZ, SEC31A, KCNU1, ARG1, FKBP14, GART, PDE7A, C10orf90, SLC24A5, AP5S1, C10orf105, WDR93, PCDHB6, FBXW11, CYP3A7, C4orf50, C13orf46,
PNRC1, FAM153A, TMEM132D, HERC2, AGT, TEKT3, H4C14, GOLGA8K, GLUD2, BOC, TPPP, ZPBP, ZNF879, CT55, NKX6-2, EEF1E1, CYP2J2, NLRP9, GBX1, GGPS1, VN1R1, SULT6B1, CEP19, H3C7, MAJIN,
CTTNBP2NL, HTR2A, KCNH4, RAMACL, SMARCA5, PLXNC1, INHA, SERPINB7, PDE1B, CADM2, RELL1, IL2RB, YTHDF3, TMEM89, DEGS2, TMPRSS4, SCML2, SYT15B, PRSS56, VWA5B2, GPD1, LMOD1, RASSF3, PROC, H1-6,
LOXHD1, PKLR, PADI3, NR1H4, RFPL2, C17orf100, ATP2B4, SLC18B1, PNLIPRP3, LMO2, MKNK2, VXN, HSPB8, NFE2, PRICKLE3, TRMU, KY, STAP1, SERTM2, PDCL2, DUSP26, RAD52, PIP5K1B, ARMH2, DMP1,
HDAC10, PNMA5, IAPP, ADH4, C17orf78, FGF7, GPR179, HIGD1B, ARID5A, SCG2, EFCAB14, DNAI1, LOC124902436, SLC4A1, EFNA3, SMIM5, CD248, SMKR1, SCNN1G, GALNT5, SPATA12, MAN1A2, STARD6, RNF39, C8orf74,
NCMAP, CD53, ZFP91, ZFP28, SLC22A13, TMEM179, BMP1, NAV1, HMGCS2, LAMP3, CDC20B, MOK, VSIG10, RAPGEF2, ASCL2, STAM2, ABCA13, LOC124903372, FNDC8, DLL4, SIGMAR1, DPPA3, CD22, TMEM271, UNC13D,
EBI3, SCP2D1, SLC25A30, LIN28A, ALOX15, ABCA10, MAMDC4, F8A1, MSR1, SERPIND1, KCTD4, FTCDNL1, RSAD2, CARD6, ERICH6B, TAS1R1, GLB1L, XIRP2, MMD2, SLC5A8, BCLAF1, GJB7, RBM6, HECTD3, GLRA1,
PGLYRP1, KLHDC8A, CASR, RHOT1, CHRNA4, DNAH10, SLC22A7, MPHOSPH8, SHD, HNF4A, PROZ, APOA1, ARSA, SLC44A1, MSS51, SEL1L2, PRRC2A, SAPCD1, SPATA32, NOTO, LRRC63, LTF, SCNN1B, ZNF2, TMEM238,
SLC22A14, TMPRSS11D, FAM86B2, KLK3, TIMMDC1, ARMC12, IGFL4, IRGM, SERF1A, CNR1, CD27, OR4D1, ZNF835, ASAH2, PTPN7, SLC25A33
